# Entecavir (monohydrate)_A549

Organism: Homo sapiens
Source: Harmonizome dataset Tahoe Therapeutics Tahoe 100M Perturbation Atlas
Set type: drug perturbation
Association: gene-drug perturbation associations by differential expression of gene following drug perturbation
Measurement: gene expression by RNA-seq

Entecavir (monohydrate) perturbation in A549 cell line (Tahoe Therapeutics)

Increased expression (100):
- SERPINE1 (serpin family E member 1)
- USP3 (ubiquitin specific peptidase 3)
- ERO1A (endoplasmic reticulum oxidoreductase 1 alpha)
- LDHA (lactate dehydrogenase A)
- SPAG9 (sperm associated antigen 9)
- AKAP12 (A-kinase anchoring protein 12)
- FNDC3B (fibronectin type III domain containing 3B)
- PTPRJ (protein tyrosine phosphatase receptor type J)
- FTH1 (ferritin heavy chain 1)
- SPTBN1 (spectrin beta, non-erythrocytic 1)
- TOP2A (DNA topoisomerase II alpha)
- GAPDH (glyceraldehyde-3-phosphate dehydrogenase)
- HSP90AB1 (heat shock protein 90 alpha family class B member 1)
- MDM2 (MDM2 proto-oncogene)
- ARHGAP26 (Rho GTPase activating protein 26)
- PABPC1 (poly(A) binding protein cytoplasmic 1)
- SMAD3 (SMAD family member 3)
- HELZ (helicase with zinc finger)
- GOLGA4 (golgin A4)
- PLOD2 (procollagen-lysine,2-oxoglutarate 5-dioxygenase 2)
- ARL5B (ARF like GTPase 5B)
- UBC (ubiquitin C)
- SOD2 (superoxide dismutase 2)
- DGKD (diacylglycerol kinase delta)
- HNRNPU (heterogeneous nuclear ribonucleoprotein U)
- VEZT (vezatin, adherens junctions transmembrane protein)
- RAB1A (RAB1A, member RAS oncogene family)
- NUP58 (nucleoporin 58)
- KCTD9 (potassium channel tetramerization domain containing 9)
- PCBP2 (poly(rC) binding protein 2)
- UBR5 (ubiquitin protein ligase E3 component n-recognin 5)
- NAMPT (nicotinamide phosphoribosyltransferase)
- PKM (pyruvate kinase M1/2)
- RBPJ (recombination signal binding protein for immunoglobulin kappa J region)
- TFG (trafficking from ER to golgi regulator)
- ITGB1 (integrin subunit beta 1)
- KMT2E (lysine methyltransferase 2E (inactive))
- USP9X (ubiquitin specific peptidase 9 X-linked)
- SETD5 (SET domain containing 5)
- ANKRD11 (ankyrin repeat domain 11)
- NAP1L1 (nucleosome assembly protein 1 like 1)
- GPRC5A (G protein-coupled receptor class C group 5 member A)
- POTEF (POTE ankyrin domain family member F)
- RICTOR (RPTOR independent companion of MTOR complex 2)
- BNIP3L (BCL2 interacting protein 3 like)
- NDRG1 (N-myc downstream regulated 1)
- UBA6 (ubiquitin like modifier activating enzyme 6)
- PTMA (prothymosin alpha)
- EIF4G2 (eukaryotic translation initiation factor 4 gamma 2)
- WDR43 (WD repeat domain 43)
- NBAS (NBAS subunit of NRZ tethering complex)
- DSTN (destrin, actin depolymerizing factor)
- TNIP1 (TNFAIP3 interacting protein 1)
- TRIO (trio Rho guanine nucleotide exchange factor)
- WAC (WW domain containing adaptor with coiled-coil)
- ZNF292 (zinc finger protein 292)
- BHLHE40 (basic helix-loop-helix family member e40)
- AGFG1 (ArfGAP with FG repeats 1)
- KMT2C (lysine methyltransferase 2C)
- KDM3A (lysine demethylase 3A)
- UBA2 (ubiquitin like modifier activating enzyme 2)
- TBK1 (TANK binding kinase 1)
- PGK1 (phosphoglycerate kinase 1)
- ADAM17 (ADAM metallopeptidase domain 17)
- ABTB2 (ankyrin repeat and BTB domain containing 2)
- ATP13A3 (ATPase 13A3)
- HSP90AA1 (heat shock protein 90 alpha family class A member 1)
- CANX (calnexin)
- RB1CC1 (RB1 inducible coiled-coil 1)
- NPM1 (nucleophosmin 1)
- RBM39 (RNA binding motif protein 39)
- KCMF1 (potassium channel modulatory factor 1)
- HSPD1 (heat shock protein family D (Hsp60) member 1)
- TKT (transketolase)
- KTN1 (kinectin 1)
- MCL1 (MCL1 apoptosis regulator, BCL2 family member)
- MORF4L2 (mortality factor 4 like 2)
- EREG (epiregulin)
- VIM (vimentin)
- TRPM7 (transient receptor potential cation channel subfamily M member 7)
- ECT2 (epithelial cell transforming 2)
- TRA2A (transformer 2 alpha homolog)
- HSP90B1 (heat shock protein 90 beta family member 1)
- ELL2 (elongation factor for RNA polymerase II 2)
- DENND4C (DENN domain containing 4C)
- SEC24A (SEC24 homolog A, COPII component)
- NGLY1 (N-glycanase 1)
- UBE2O (ubiquitin conjugating enzyme E2 O)
- KPNB1 (karyopherin subunit beta 1)
- DHX15 (DEAH-box helicase 15)
- AXL (AXL receptor tyrosine kinase)
- EIF1 (eukaryotic translation initiation factor 1)
- EEF2 (eukaryotic translation elongation factor 2)
- SEPTIN7 (septin 7)
- P4HB (prolyl 4-hydroxylase subunit beta)
- DDIT4 (DNA damage inducible transcript 4)
- ALDH1A1 (aldehyde dehydrogenase 1 family member A1)
- P4HA1 (prolyl 4-hydroxylase subunit alpha 1)
- TPR (translocated promoter region, nuclear basket protein)
- CA12 (carbonic anhydrase 12)

Decreased expression (100):
- MT2A (metallothionein 2A)
- PDE4D (phosphodiesterase 4D)
- TMSB10 (thymosin beta 10)
- MT1X (metallothionein 1X)
- PDE10A (phosphodiesterase 10A)
- EGFR (epidermal growth factor receptor)
- RPS19 (ribosomal protein S19)
- EFNA5 (ephrin A5)
- THSD4 (thrombospondin type 1 domain containing 4)
- VCL (vinculin)
- PAPPA (pappalysin 1)
- KYNU (kynureninase)
- OSMR (oncostatin M receptor)
- ZBTB20 (zinc finger and BTB domain containing 20)
- EHBP1 (EH domain binding protein 1)
- SLC35F3 (solute carrier family 35 member F3)
- PITPNC1 (phosphatidylinositol transfer protein cytoplasmic 1)
- MAML3 (mastermind like transcriptional coactivator 3)
- ALCAM (activated leukocyte cell adhesion molecule)
- GRB10 (growth factor receptor bound protein 10)
- RPL32 (ribosomal protein L32)
- TNS3 (tensin 3)
- RNF213 (ring finger protein 213)
- RPL23 (ribosomal protein L23)
- DOCK5 (dedicator of cytokinesis 5)
- NRG1 (neuregulin 1)
- GLIS3 (GLIS family zinc finger 3)
- DCBLD2 (discoidin, CUB and LCCL domain containing 2)
- HMGA2 (high mobility group AT-hook 2)
- ERN1 (endoplasmic reticulum to nucleus signaling 1)
- RAD51B (RAD51 paralog B)
- LIMCH1 (LIM and calponin homology domains 1)
- CD55 (CD55 molecule (Cromer blood group))
- KIRREL3 (kirre like nephrin family adhesion molecule 3)
- RRBP1 (ribosome binding protein 1)
- ZSWIM6 (zinc finger SWIM-type containing 6)
- TFPI (tissue factor pathway inhibitor)
- IMMP2L (inner mitochondrial membrane peptidase subunit 2)
- BICC1 (BicC family RNA binding protein 1)
- SAMD4A (sterile alpha motif domain containing 4A)
- AUTS2 (activator of transcription and developmental regulator AUTS2)
- PHLDB2 (pleckstrin homology like domain family B member 2)
- BASP1 (brain abundant membrane attached signal protein 1)
- PTPRM (protein tyrosine phosphatase receptor type M)
- PRKCA (protein kinase C alpha)
- CSGALNACT1 (chondroitin sulfate N-acetylgalactosaminyltransferase 1)
- PBX1 (PBX homeobox 1)
- EXT1 (exostosin glycosyltransferase 1)
- ST6GAL2 (ST6 beta-galactoside alpha-2,6-sialyltransferase 2)
- LMO7 (LIM domain 7)
- LAMC2 (laminin subunit gamma 2)
- ABTB3 (ankyrin repeat and BTB domain containing 3)
- IGF1R (insulin like growth factor 1 receptor)
- NTN4 (netrin 4)
- RPH3AL (rabphilin 3A like (without C2 domains))
- EGR1 (early growth response 1)
- IGSF11 (immunoglobulin superfamily member 11)
- NHS (NHS actin remodeling regulator)
- RPL19 (ribosomal protein L19)
- COL4A5 (collagen type IV alpha 5 chain)
- RPL18 (ribosomal protein L18)
- LPP (LIM domain containing preferred translocation partner in lipoma)
- COXFA4L3 (cytochrome c oxidase associated subunit FA4L3)
- RIGI (RNA sensor RIG-I)
- RPL12 (ribosomal protein L12)
- ZC3H12C (zinc finger CCCH-type containing 12C)
- UBASH3B (ubiquitin associated and SH3 domain containing B)
- KCNMA1 (potassium calcium-activated channel subfamily M alpha 1)
- NINL (ninein like)
- CEP112 (centrosomal protein 112)
- TAS2R14 (taste 2 receptor member 14)
- RAI14 (retinoic acid induced 14)
- ZFHX3 (zinc finger homeobox 3)
- IGFBP1 (insulin like growth factor binding protein 1)
- MICAL2 (microtubule associated monooxygenase, calponin and LIM domain containing 2)
- ABCC3 (ATP binding cassette subfamily C member 3)
- DDX60L (DExD/H-box 60 like)
- SMAD2 (SMAD family member 2)
- RAB27B (RAB27B, member RAS oncogene family)
- ID1 (inhibitor of DNA binding 1)
- PALLD (palladin, cytoskeletal associated protein)
- SLCO1B3-SLCO1B7 (SLCO1B3-SLCO1B7 readthrough)
- GABRB3 (gamma-aminobutyric acid type A receptor subunit beta3)
- STXBP5 (syntaxin binding protein 5)
- SHANK2 (SH3 and multiple ankyrin repeat domains 2)
- RPLP2 (ribosomal protein lateral stalk subunit P2)
- TBC1D5 (TBC1 domain family member 5)
- PDE7B (phosphodiesterase 7B)
- TPM1 (tropomyosin 1)
- BCAS3 (BCAS3 microtubule associated cell migration factor)
- DOCK4 (dedicator of cytokinesis 4)
- RPS21 (ribosomal protein S21)
- NABP1 (nucleic acid binding protein 1)
- ARHGAP21 (Rho GTPase activating protein 21)
- RHCG (Rh family C glycoprotein)
- RABGAP1L (RAB GTPase activating protein 1 like)
- RPS8 (ribosomal protein S8)
- NPC1 (NPC intracellular cholesterol transporter 1)
- TRAPPC9 (trafficking protein particle complex subunit 9)
- SLC7A11 (solute carrier family 7 member 11)
